Gene list: CR1
Species: Homo sapiens
Database: Harmonizome dataset LINCS L1000 CMAP CRISPR Knockout Consensus Signatures
Description: complement component (3b/4b) receptor 1 (Knops blood group). This gene is a member of the receptors of complement activation (RCA) family and is located in the 'cluster RCA' region of chromosome 1. The gene encodes a monomeric single-pass type I membrane glycoprotein found on erythrocytes, leukocytes, glomerular podocytes, and splenic follicular dendritic cells. The Knops blood group system is a system of antigens located on this protein. The protein mediates cellular binding to particles and immune complexes that have activated complement. Decreases in expression of this protein and/or mutations in its gene have been associated with gallbladder carcinomas, mesangiocapillary glomerulonephritis, systemic lupus erythematosus and sarcoidosis. Mutations in this gene have also been associated with a reduction in Plasmodium falciparum rosetting, conferring protection against severe malaria. Alternate allele-specific splice variants, encoding different isoforms, have been characterized. Additional allele specific isoforms, including a secreted form, have been described but have not been fully characterized. [provided by RefSeq, Jul 2008] (NCBI Entrez Gene Database, 1378)
Link: https://ncbi.nlm.nih.gov/gene/1378
Set type: gene perturbation
Association: gene-gene associations by differential expression of gene A following perturbation of gene B
Measurement: gene expression by L1000 assay

Increased expression (250):
IFIT1, DNAJA3, BMP4, S100A8, KRT5, IFITM1, ISG15, S100A2, IFI6, BPHL, IFIT3, KRT14, MAP7, SLPI, UBE2L6, S100A7, WDR7, LCN2, KRT17, AKAP8, IFI27, TARP, IFITM3, NVL, KRT6A,
HERC6, TRIM14, COG7, IFI44L, IFIH1, OAS1, BCL11A, BEX3, DDX60, WASHC4, IL7R, CST7, S100A9, BST2, ARG1, OAS2, SOCS2, MT1F, CXCL10, CRYM, TIMM22, MT1HL1, TNFSF10, NUAK1, VSNL1,
SP110, ZNF91, RSL1D1, OPTN, GPX1, SPRR1A, FOXC1, PRPF4, IFIT5, ATP6V1D, SYT1, RSAD2, MX1, SPRR1B, KRT6B, INHBA, L1CAM, CFB, GALNT14, PRKACB, ADO, LYPD3, MICAL2, CD52, HBD,
IFI35, SERPINB5, ALDH7A1, TNFAIP3, QDPR, KRT16, ATOX1, BTN3A3, LAMP3, OGDHL, MMP9, SFN, IFITM2, OASL, DEFB1, SUGCT, DHTKD1, QPRT, USP18, CALML3, BASP1, RAB29, RXYLT1, IFI44, MT2A,
LIMA1, DNAJC12, CALML5, CARMIL1, BBOX1, PRSS21, MSLN, TSNAX, SLC2A1, MFAP3L, SLC26A2, IL1RN, CLCA2, PPBP, IRF7, MT1X, TYRP1, CYFIP2, HCP5, MT1H, PI3, DCK, NQO2, MT1E, SOSTDC1,
STAT3, SPRR2B, EFNA1, MPHOSPH8, MT1G, AVPI1, ISG20, IFIT2, CDH13, FGGY, IRF9, TACSTD2, PTPRCAP, GNMT, ASB13, PAPSS2, LYRM4, COBLL1, PKP1, OSBPL10, PECR, MMACHC, TMEM140, SERPINI1, CCND3,
RTP4, HOXB13, DUSP2, SKAP2, MVP, CDA, KRT1, CNPY3, FOLR1, CREBL2, SLC44A4, ATP6V1F, CHST15, DLEU1, TSC22D1, OXA1L, CCNA1, KLHL27, FMO4, CD8A, ACOT13, RIGI, CYP27A1, GCAT, PHF20,
DNASE1L3, BHMT, ZNF430, ADAT1, GUCY1A1, BPIFA1, TSPAN1, TNIP1, COPE, STYXL1, BAMBI, AQP3, YPEL5, CWH43, IRF6, ENPP1, CLC, ZNHIT1, FXYD2, PAH, MRPS11, AMH, FKBP11, NUDT4, KLK7,
FIBP, TIMP3, KLF5, CD177, NDRG4, PSMF1, CD74, BBLN, LITAF, ST3GAL4, STAT1, RABIF, CRELD2, CCN6, SPRED2, BANK1, CNP, COX7A2L, HLA-B, PSMB8, TFR2, VAMP8, PACSIN2, SDC1, SNCA,
GM2A, DSG1, VCAM1, COPS7A, APLP1, HLA-A, CPS1, POLDIP2, HLA-C, PHB2, MYCL, SV2B, GALNT1, SORBS3, NCDN, GNPTAB, KYNU, KCNJ15, ANG, GPR137B, MRPL49, GPI, GMPR, SLC27A2, SLC6A12

Decreased expression (249):
AGR2, SSBP2, COL15A1, RRAGA, SNX7, COL14A1, XIC, CAV1, KRT19, TFF3, PCSK5, IGFBP5, LAMC1, SCD, BEX1, MAGEA3, EFEMP1, ATP1A2, SRPX, AKR1B10, DLK1, HMGCS1, NLGN4X, THBS4, F13A1,
CCNB1, LGR5, FCGBP, SYNM, FHL1, CNN3, EPCAM, MAOA, APOB, LSM5, STC1, PLCB1, SCD5, SPINK1, REG1A, ADGRL2, DLG5, LUC7L3, CTSZ, SFRP1, REG3A, HEPH, FABP4, MAGEA12, NOVA1,
ALOX5, GALC, MYBPC1, MMP1, COL1A2, ENTREP1, NID1, HNRNPR, OGT, SQLE, INSR, OGN, CFD, OLFM4, HNRNPA2B1, CBX1, ELOVL2, DPYD, CHRDL1, PMP22, TCIM, EMP1, ALDH1A1, KDM6A, PNISR,
DES, ACTA1, HGF, LGALS4, MYH2, CDK5RAP3, CCT6A, SRSF1, RNASE1, ZBTB18, CRY1, MYOT, CDH2, SLC24A3, OLFML3, SUN1, HPGD, AKR1C3, TARDBP, FSTL1, BTBD3, NID2, NELL1, DEFA5, FZD6,
PCDH17, CILP, KLHL41, DDX3X, GYG2, ASNS, RRS1, LAMA4, FZD5, ANK2, EFNB2, SMC1A, TPBG, VSIG4, SLIT2, ECT2, FADS1, HHEX, DCHS1, PCDH9, DHRS2, SOX17, STC2, DNMT1, PFKFB3,
FGG, PLIN2, NPM3, ALB, PLOD2, RAI2, TSPAN7, F3, TARS1, KRT7, PNN, PFDN4, HNRNPDL, KANK2, CXCL5, ADGRL4, FNDC3B, DUSP5, ANGPT2, PSAT1, PKIA, EIF1AX, MYL2, PBX1, SCGB2A2,
EPB41L3, HS3ST1, SCGB1D2, VWF, GJA1, TFRC, TNC, CDK2, APOLD1, GABRE, MXRA5, CYRIA, SDC2, SDC3, CA3, ITM2A, CDH1, AZGP1, SAMSN1, RASA4, SLC39A6, DYNLL1, ACKR1, SLN, GCNT1,
LRIG1, ITGA6, HOMER1, RDX, ARID1A, MRPS30, TMEM70, DPT, FCGR2A, TFF1, CDH5, LAMA2, GNA11, MSN, MMD, CD93, MLXIP, COL21A1, ZNF532, VEGFA, DAZAP1, LYZ, ATP2A2, TYMS, CAPN6,
ACADVL, NTS, EDNRB, TNNC2, SLC35G2, FAM3C, LCP1, SUB1, OTUD3, MGP, ARGLU1, UPF3B, SLC7A1, GATM, SNRNP70, MPPED2, APOA2, GOLM1, COL6A2, PRKDC, FILIP1L, SPON2, MDM2, MYO5C, ZNF217,
PRRX1, TPM3, SCAMP1, KRT8, GOLGA8A, PTGER4, PLAAT3, ADAM9, YES1, C1QB, TGFBI, FBXO11, AKR1B1, RTN2, BHLHE41, KRT18, TAF15, CLDN5, ARL14, MS4A4A, OLFML2B, OPHN1, MCM7, ELAPOR1
